CPC009 VCAP 6H-BRD-K19724398-10.0
Homo sapiens, Enrichr library LINCS L1000 Chem Pert

Set type: genes differentially expressed after treatment with a drug or compound
Resource: https://clue.io/

Up-regulated or higher (78):
AAGAB ACRV1 ACTB ADAR ADRB3 AKIRIN2-AS1 AMDHD2 ANO2 ARG2 ARHGEF2 ARMCX6 ATP2B3 BABAM2 BAIAP3 BCAP29 BFSP2 BGN BTD C11orf71 C6orf62 CACNB2 CCDC59 CCDC6 CD3E COL2A1
COL6A3 CTRL DKK3 DMAC2 DNAH3 DUSP22 EFCAB11 EIF4EBP2 EPAS1 EPB41L1 GADD45A GALNT3 GLI2 GM2A GTF2E2 GYPA HEMK1 HIC2 HNF4G HNRNPH2 ILK IPO13 ITPR1 JPT2 KCTD14
KHDRBS1 KIF5C KNOP1 LILRB3 LLPH LMX1B MELK MFNG MPIG6B MYLK NOTCH1 NPY NR3C1 NR3C2 OGFOD2 PAGR1 PHGDH PIN1P1 PRCP PTPRF SMC1A SRCAP THAP12 TRD TWF2
UTP25 XK ZNF329

Down-regulated or lower (36):
AGK AMH ATP2A3 BLMH BRD3OS CAPRIN2 CASKIN2 CD244 CD84 CDKL5 CRYGB CTSD DDX43 DLEC1 E2F4 EYA2 FBXO11 G6PC2 GCAT GDI2 GPR161 GTF2A2 HOXD10 JADE2 KIF14
LINC01565 LRP10 OLFML2B OXCT1 PAFAH1B3 PKIG PSME2 REEP5 SMNDC1 STAT5B TRAPPC6A
